Organism: Homo sapiens
Source: Harmonizome dataset LINCS L1000 CMAP CRISPR Knockout Consensus Signatures
Set type: gene perturbation
Association: gene-gene associations by differential expression of gene A following perturbation of gene B
Measurement: gene expression by L1000 assay

Increased expression (249):
MAP7, DNAJA3, S100A8, CA2, FGFR3, CXCL9, GJA1, CD40, GUCY1A1, SLC38A1, NEAT1, RNASE1, CHI3L1, PERP, KRT19, NUSAP1, TMEM158, IDO1, TIMP3, TPD52L1, TMSB15A, LTF, SLC6A8, MTCL1, ENPP2,
CPA3, ARNT2, SLCO4A1, TPSAB1, PHACTR2, AKR1C3, TSPAN13, MMP9, DYNLL1, NMU, HPGD, PPP1R3C, PSD3, S100A9, KRAS, CLIC2, CPE, SDC2, RAD23B, CADM1, DDAH1, RRM2, PLA2G4A, NRGN, FASN,
TCF4, H1-2, ADAMDEC1, KCNS3, HBD, GUCY1B1, RTN2, ADIRF, CHST2, COBLL1, ID1, GREM1, KCNJ2, NNMT, TYMS, GLUL, ARPP19, CITED2, SERPINI1, CAMP, CDC20, AUTS2, HIRA, FOXF2, GPNMB,
JCHAIN, NPM3, CD52, MPC2, CSRP3, NPY, CXCL11, CXCL10, TBC1D9, IMPA2, WASF1, TENT4A, SPOCK1, SH3BGRL, PDAP1, RACGAP1, TMEM165, CEACAM6, PLPP3, AZGP1, FST, CALD1, CHKB, DSE, MAD2L1,
LPAR1, CNN3, LIMCH1, RANBP1, ATXN10, TMEM259, PPL, PIK3CA, BSG, IL18, MAPK1, CTNND1, SLC3A1, H2AX, CDH11, RC3H2, DLG1, TNFAIP6, SOD2, MRTFB, ANO3, CDKN2A, CCNA2, PLA2G7, MET,
MAP3K5, MAGI2, CEACAM8, RHOBTB3, SCRG1, RNF115, SLC16A1, RCAN2, GPR37, DOCK4, RAPGEF5, ADM, STK39, ARPP21, EXT1, FKBP1B, TCEAL9, VCAM1, RND3, LOX, FOXF1, LUM, TFAP2A, CD9, PTK2,
DUT, CD44, ASNS, ANPEP, BCL11A, HSD17B6, SCARB2, BTF3P11, PKD2, PMP22, CCNG2, PAX6, DCK, CTSZ, CLC, SLC14A1, PRC1, CHN1, AMIGO2, SDF4, INSIG1, SGK1, PTP4A1, EXPH5, TSPAN5,
SBF1, SLC1A3, THY1, BTBD3, GADD45A, REXO2, DEFA4, HMGB2, MTRR, CLCN3, HDDC2, GNG11, SLC37A4, SC5D, RPA3, PAM16, CPB1, CA11, SSX2IP, TPBG, NDUFB6, PCLAF, ST18, RBFOX1, FAM13A,
BPI, PRKAR2B, SOCS1, FSD1, MEST, SAP30, CLU, COL6A2, CDS1, TPD52, NDUFA6, SLBP, WSB1, VEGFA, CKS2, COXFA4L2, FCER1A, KIF5B, PFKM, EEF1E1, CIAO3, INTS1, TPM4, SLC38A2, CAPZA2,
MAT2B, ACOT13, STOM, NPTN, EFNB2, MCOLN1, ARHGEF12, GNG10, HDHD5, MGAM, GSTA1, ZWINT, PFKL, CRISP3, TGFB1, RCN2, CCL18, ADARB1, EPHB6, KLHDC3, FLT1, OAZ3, ENPP4, ABHD17A

Decreased expression (250):
SRPX GAPDH CXCL8 LGALS3BP MATN2 MT1X LAMC2 OXTR CCL20 IFI27 TFF1 DHRS2 NSG1 TNFRSF10B SERPINB2 MT1HL1 LGALS13 CXCL5 PRKCA TIMP4 ARID4A MT1H MX2 CD93 CLEC11A
EEF1D TNFAIP3 HSPA6 MT2A MAFB DDX11 COQ8A C3 CDH2 ASS1 MIA HAL EPHB2 CALCA MAL AKR1B10 TICAM1 S100A10 HSPA1A A2M EYA2 CDH1 RNASET2 PABPC3 CRABP1
DNAJB1 SMAD2 RUNX3 WT1 MGP KCTD12 MSLN CHEK2 HOMER1 SFRP1 RAB11FIP1 SP110 LSM5 OLFML3 AKR7A2 DLK1 SLC67A1 CX3CR1 S100A11 ELOVL2 LY86 MT1F TNFSF10 POLG2 NID1
PUF60 RNF167 ARHGEF40 SELL ACTA2 KLK6 SLC18A1 SP100 ARHGDIB IKBKE TMEM255A PMEL MUC4 PTDSS1 LRP4 MUC16 MX1 LCN2 FXYD5 CD3D PITX3 FANCA CXCL1 NOD2 GPR183
ITM2A COL15A1 UBE2E3 RRP12 MT1G OAS1 SPAG1 LRRFIP1 ELF1 RPL36 RGS10 MPPED2 F2RL1 ANXA9 PIK3CD PDCD4 IL32 IFITM1 TTC39A CASP7 PADI2 UCP2 SLC39A4 SYBU CREB3L1
LIF MUC5AC ARHGAP26 PHLDA1 ALDH3B1 IER3 EGR3 POLR3G AACS ZNF185 WFDC2 TNFRSF1B ACAA1 GPX2 CDKN1A SYNM HADHA FERMT1 PLEKHB1 GLOD4 SERPINB8 CDH3 SERPINB9 BPIFA1 SPARC
MVP HOMER2 MPDZ SMAD3 MAP4K4 MTMR11 PBX3 FGB GREB1 FCGBP RRAS2 GPX7 IFITM2 RCBTB2 SERPINA5 TASP1 ZCCHC24 OGN STK10 SOAT1 ICAM2 IGF1 PAPPA GALNT6 RET
IFIT1 RELB MYO1C IGF2BP2 HSPA12A MYH11 DDB2 CD4 OASL CYP1A1 PLIN3 SERPINA3 AFP CES1 GALNT10 SORL1 PLP1 LAMA3 RNF144A ZMAT3 STAT5A SVIL EIF3F SGPL1 SULT1A1
BHLHE41 IMPDH2 LYPD1 TIMM9 KLC1 NAP1L1 TMX4 SRPX2 AGTPBP1 NMB APOC2 PHF11 CEBPA ERCC5 SNHG32 CAPN6 SERPINB4 LGALS9 COX4I1 ACSF2 RASSF2 LASP1 CHD7 DZIP1 DCHS1
S100B DNMBP CRISPLD2 SAMHD1 CCL5 SOX10 LCP2 KRT1 KLK8 FGA BABAM2 LAMA2 MKNK2 ADGRG2 OSR2 CRABP2 COL14A1 MLANA FMO2 OPRPN RARRES1 THBS2 LCK MALT1 SOX17

Gene list: SUFU
suppressor of fused homolog (Drosophila). The Hedgehog signaling pathway plays an important role in early human development. The pathway is a signaling cascade that plays a role in pattern formation and cellular proliferation during development. This gene encodes a negative regulator of the hedgehog signaling pathway. Defects in this gene are a cause of medulloblastoma. Alternative splicing results in multiple transcript variants.[provided by RefSeq, May 2010] (NCBI Entrez Gene Database, 51684)
Link: https://ncbi.nlm.nih.gov/gene/51684
